CPC014 A549 24H-ei-263-10.0
Homo sapiens, Enrichr library LINCS L1000 Chem Pert

Set type: genes differentially expressed after treatment with a drug or compound
Resource: https://clue.io/

Up-regulated or higher (121):
- ABCA5 (ATP binding cassette subfamily A member 5)
- ABCA6 (ATP binding cassette subfamily A member 6)
- ABHD2 (abhydrolase domain containing 2, acylglycerol lipase)
- ACTB (actin beta)
- ADAMTS7 (ADAM metallopeptidase with thrombospondin type 1 motif 7)
- ADO (2-aminoethanethiol dioxygenase)
- ADRA2B (adrenoceptor alpha 2B)
- AKAP6 (A-kinase anchoring protein 6)
- ALDH2 (aldehyde dehydrogenase 2 family member)
- ALDH3A2 (aldehyde dehydrogenase 3 family member A2)
- ALDH7A1 (aldehyde dehydrogenase 7 family member A1)
- AMDHD2 (amidohydrolase domain containing 2)
- ANKRD10 (ankyrin repeat domain 10)
- AQP1 (aquaporin 1 (Colton blood group))
- ARHGAP35 (Rho GTPase activating protein 35)
- ARHGEF3 (Rho guanine nucleotide exchange factor 3)
- ARID4B (AT-rich interaction domain 4B)
- ARID5B (AT-rich interaction domain 5B)
- ATG14 (autophagy related 14)
- ATP8A1 (ATPase phospholipid transporting 8A1)
- B9D2 (B9 domain containing 2)
- BAHCC1 (BAH domain and coiled-coil containing 1)
- BAP1 (BRCA1 associated deubiquitinase 1)
- BTD (biotinidase)
- C11orf71 (chromosome 11 open reading frame 71)
- CACNA1G (calcium voltage-gated channel subunit alpha1 G)
- CALU (calumenin)
- CARD8 (caspase recruitment domain family member 8)
- CASP6 (caspase 6)
- CCDC59 (coiled-coil domain containing 59)
- CCDC6 (coiled-coil domain containing 6)
- CCL25 (C-C motif chemokine ligand 25)
- CCND2 (cyclin D2)
- CD4 (CD4 molecule)
- CD44 (CD44 molecule (IN blood group))
- CDADC1 (cytidine and dCMP deaminase domain containing 1)
- CENPF (centromere protein F)
- CHD1L (chromodomain helicase DNA binding protein 1 like)
- CHD8 (chromodomain helicase DNA binding protein 8)
- CLDND1 (claudin domain containing 1)
- CLEC10A (C-type lectin domain containing 10A)
- CNPPD1 (cyclin Pas1/PHO80 domain containing 1)
- CRELD2 (CRELD disulfide isomerase 2)
- CSTF2T (cleavage stimulation factor subunit 2 tau variant)
- DDAH2 (DDAH family member 2, ADMA-independent)
- DDX28 (DEAD-box helicase 28)
- DGCR8 (DGCR8 microprocessor complex subunit)
- DSN1 (DSN1 component of MIS12 kinetochore complex)
- DUSP3 (dual specificity phosphatase 3)
- DYRK2 (dual specificity tyrosine phosphorylation regulated kinase 2)
- EGF (epidermal growth factor)
- EI24 (EI24 autophagy associated transmembrane protein)
- EIF3B (eukaryotic translation initiation factor 3 subunit B)
- EN1 (engrailed homeobox 1)
- ENTPD4 (ectonucleoside triphosphate diphosphohydrolase 4)
- EPB41L2 (erythrocyte membrane protein band 4.1 like 2)
- EVI5 (ecotropic viral integration site 5)
- FRY (FRY microtubule binding protein)
- GGT1 (gamma-glutamyltransferase 1)
- GPR107 (G protein-coupled receptor 107)
- HDAC6 (histone deacetylase 6)
- HFE (homeostatic iron regulator)
- HK1 (hexokinase 1)
- HLA-DRA (major histocompatibility complex, class II, DR alpha)
- HNF4G (hepatocyte nuclear factor 4 gamma)
- HNRNPL (heterogeneous nuclear ribonucleoprotein L)
- HOMER2 (homer scaffold protein 2)
- HTATSF1 (HIV-1 Tat specific factor 1)
- HUNK (hormonally up-regulated Neu-associated kinase)
- ID4 (inhibitor of DNA binding 4)
- IL22RA1 (interleukin 22 receptor subunit alpha 1)
- JPT2 (Jupiter microtubule associated homolog 2)
- KAT8 (lysine acetyltransferase 8)
- KSR1 (kinase suppressor of ras 1)
- LILRB3 (leukocyte immunoglobulin like receptor B3)
- LINC00597 (long independently transcribed non-coding RNA 597)
- MPC2 (mitochondrial pyruvate carrier 2)
- MVB12B (multivesicular body subunit 12B)
- NABP1 (nucleic acid binding protein 1)
- NALF1 (NALCN channel auxiliary factor 1)
- NOP14-AS1 (NOP14 antisense RNA 1)
- NOX4 (NADPH oxidase 4)
- NPAS1 (neuronal PAS domain protein 1)
- NPRL3 (NPR3 like, GATOR1 complex subunit)
- NQO2 (N-ribosyldihydronicotinamide:quinone dehydrogenase 2)
- NRSN2 (neurensin 2)
- NRTN (neurturin)
- NTRK2 (neurotrophic receptor tyrosine kinase 2)
- OGFOD1 (2-oxoglutarate and iron dependent oxygenase domain containing 1)
- PEX1 (peroxisomal biogenesis factor 1)
- PKP3 (plakophilin 3)
- PLSCR2 (phospholipid scramblase 2)
- PLXDC1 (plexin domain containing 1)
- POLR1C (RNA polymerase I and III subunit C)
- PPFIBP2 (PPFIB scaffold protein 2)
- PPIA (peptidylprolyl isomerase A)
- PPM1H (protein phosphatase, Mg2+/Mn2+ dependent 1H)
- PPP6C (protein phosphatase 6 catalytic subunit)
- PRCP (prolylcarboxypeptidase)
- PRNP (prion protein (Kanno blood group))
- PSMB1 (proteasome 20S subunit beta 1)
- PWP1 (PWP1 homolog, endonuclein)
- REG1CP (regenerating family member 1 gamma, pseudogene)
- SEC13 (SEC13 homolog, nuclear pore and COPII component)
- SLC29A1 (solute carrier family 29 member 1 (Augustine blood group))
- SLC35A1 (solute carrier family 35 member A1)
- SND1-IT1 (SND1 intronic transcript 1)
- SOS2 (SOS Ras/Rho guanine nucleotide exchange factor 2)
- SPACA9 (sperm acrosome associated 9)
- ST8SIA3 (ST8 alpha-N-acetyl-neuraminide alpha-2,8-sialyltransferase 3)
- SYK (spleen associated tyrosine kinase)
- TAF4 (TATA-box binding protein associated factor 4)
- TANC2 (tetratricopeptide repeat, ankyrin repeat and coiled-coil containing 2)
- TAOK2 (TAO kinase 2)
- TCERG1 (transcription elongation regulator 1)
- TCF12 (transcription factor 12)
- TLCD3A (TLC domain containing 3A)
- TRIM13 (tripartite motif containing 13)
- UTP14A (UTP14A small subunit processome component)
- VAPB (VAMP associated protein B and C)
- XPNPEP2 (X-prolyl aminopeptidase 2)

Down-regulated or lower (153):
ANK1, ILRUN, TRIB1, DECR2, CHD3, SHLD2, MAP4K4, ATRX, BCLAF1, CNOT4, ATP6V1D, BGN, EML3, HEBP1, PACSIN3, RSU1, IDUA, HESX1, AKT1, CD86, PMM2, EPS8, TMA16, MTF2, CLSTN1,
RBM15B, B3GALT1, FH, ADAMTS2, NPBWR2, CLEC4E, CLN3, CDC42EP1, CACNA1I, CRYBB1, HFE, RETREG2, BNC2, EID1, CENPC, CDC14B, BBS4, GRK5, KNOP1, DNAJB1, DFFB, GLOD4, CRK, DCK, HLF,
CALR, CEP135, AKAP13, EHMT1, DKC1, HSPH1, COX7B, KAT7, ADH5, CPOX, RPL39L, ABCF3, ATF7IP, PMAIP1, EHD1, AHNAK, USP14, ETHE1, CDHR1, GPRASP3, H2BC5, CAPNS1, HMGN5, GABRR2, CANT1,
PRY, HLA-DPA1, NOSIP, MELK, AGGF1, SKIC2, ACAA2, CALM3, CENPN, ADAM3A, PMP22, CD4, SPP1, BCL6, DNPH1, CACYBP, FKBP1A, BRD3OS, TSPAN4, PTK2B, TENT4A, PAPPA2, CRISP3, ARFGEF1, NRG1,
SLC35F2, FBP2, ALDOB, ADAMTS9, JMJD7, CALM1, RRP8, COBLL1, NRIP1, SINHCAF, THRA, CADM3, ADCK2, CD81, CHST3, DST, IL16, GM2A, RAB27A, PVR, ADRA1A, TMEM258, CASKIN2, PIK3C2B, THAP11,
BID, ANKRD12, SNCA, CBLB, CASP7, CPNE6, WDTC1, DICER1, ADRB2, HLTF, LST1, DSP, BAIAP3, AMZ2, MACF1, CD8A, COIL, ERGIC3, ADGRB2, SLC35F6, EP300, COPB2, ERAL1, DPY19L2P2, CRB1,
CDC16, GPR85, AHCYL2
